Organism: Homo sapiens
Source: Enrichr library LINCS L1000 Chem Pert
Set type: genes differentially expressed after treatment with a drug or compound
Resource: https://clue.io/

Up-regulated or higher (24):
HTR5A ATP6V0E1 QKI TM9SF1 PATJ ITGA8 KIF22 CLEC16A NPR3 ALMS1 IL17RC DHRS7 CEP104 EIF3A AGFG2 ARID1A APOOL ITPKA NPR2 TCP10L LMX1B NRP2 DLGAP2 CLEC2B

Down-regulated or lower (39):
ADM, ZNF813, FKBP2, BHMT, ELK4, IKBKB, ABHD6, CHRNG, BAD, CPNE6, STAT1, MYL9, GAS8-AS1, CCDC81, IKBKE, DSP, FAM149B1, YJU2, AP3S2, ATP6V1D, DUSP3, EDRF1, SLC5A6, ARHGAP44, AMH,
BTBD3, VGLL4, LAGE3, GJB5, RFX5, ALDH3A2, GRN, MNAT1, CHIC2, NGRN, LSR, ALDH4A1, AP1M2, SH3BP5

Gene set: CPC017 ASC 24H-syk inhibitor-10.0
